# CPC006 HCC515 24H-bx-795-10.0

Organism: Homo sapiens
Source: Enrichr library LINCS L1000 Chem Pert
Set type: genes differentially expressed after treatment with a drug or compound
Resource: https://clue.io/

Up-regulated or higher (94):
ABI2, AGO2, AIRIM, AKR1C3, ALDH18A1, AMDHD2, ANGPT2, APOB, APOBEC3A, APOBEC3B, APOC1, APOE, AQP1, ARHGEF3, ARID5B, ASB6, ATP2B1, ATP2B3, ATP6V0B, ATXN10, ATXN2L, AVIL, AZIN1, B4GALT4, BCKDK,
BCL7C, BCLAF1, BMP15, CA4, CARMIL1, CAV2, CCDC106, CCR9, CDC20, CEBPD, CEP68, CEP76, CERS4, CGGBP1, CLDN7, CPD, CYP1A2, DBH, DHRS7, DOCK6, DPM2, EI24, EIF3B, EIF4E, EMC7,
ENSA, EPB41L3, ERAP1, FAS, FDFT1, FGFR2, FOXI1, FUBP1, FZD3, G3BP1, GAR1, GHR, GP2, GTF2H2B, GTPBP8, HDAC6, HLF, HNF4A, HTR5A, JPT2, KCND3, KCNMA1, LHCGR, LMCD1, MIA2,
MISP, MLN, NOS3, NUDT7, PAX4, PGGT1B, PHKB, PLCE1, PNP, PRKCI, RAC2, RAD50, SYK, SYNE2, TAF1A, TMEM97, TRIM13, UTP14A, ZNF329

Down-regulated or lower (115):
- ACTB (actin beta)
- ADCY1 (adenylate cyclase 1)
- ADGRE3 (adhesion G protein-coupled receptor E3)
- ALDOA (aldolase, fructose-bisphosphate A)
- ALOX12 (arachidonate 12-lipoxygenase, 12S type)
- ALOX12B (arachidonate 12-lipoxygenase, 12R type)
- AMD1 (adenosylmethionine decarboxylase 1)
- ANKRD12 (ankyrin repeat domain 12)
- ANKRD13C-DT (ANKRD13C divergent transcript)
- ANKRD2 (ankyrin repeat domain 2)
- AOAH (acyloxyacyl hydrolase)
- AP3S2 (adaptor related protein complex 3 subunit sigma 2)
- AP4S1 (adaptor related protein complex 4 subunit sigma 1)
- APAF1 (apoptotic peptidase activating factor 1)
- APOA1 (apolipoprotein A1)
- APPBP2 (amyloid beta precursor protein binding protein 2)
- ARHGAP25 (Rho GTPase activating protein 25)
- ARHGDIB (Rho GDP dissociation inhibitor beta)
- ARHGEF2 (Rho/Rac guanine nucleotide exchange factor 2)
- ARID3B (AT-rich interaction domain 3B)
- ARID4B (AT-rich interaction domain 4B)
- ARL1 (ARF like GTPase 1)
- ARL3 (ARF like GTPase 3)
- ASB1 (ankyrin repeat and SOCS box containing 1)
- ASS1 (argininosuccinate synthase 1)
- ASTN1 (astrotactin 1)
- ATP5MJ (ATP synthase membrane subunit j)
- ATP6V1D (ATPase H+ transporting V1 subunit D)
- ATP8B4 (ATPase phospholipid transporting 8B4 (putative))
- AURKA (aurora kinase A)
- BAIAP3 (BAI1 associated protein 3)
- BGN (biglycan)
- BRD3OS (BRD3 opposite strand)
- C22orf31 (chromosome 22 open reading frame 31)
- C3 (complement C3)
- CACNA1I (calcium voltage-gated channel subunit alpha1 I)
- CCDC81 (coiled-coil domain containing 81)
- CCL22 (C-C motif chemokine ligand 22)
- CD47 (CD47 molecule)
- CDH18 (cadherin 18)
- CDKN2D (cyclin dependent kinase inhibitor 2D)
- CENPA (centromere protein A)
- CEP135 (centrosomal protein 135)
- CES3 (carboxylesterase 3)
- CHST3 (carbohydrate sulfotransferase 3)
- CLEC1B (C-type lectin domain family 1 member B)
- COL11A2 (collagen type XI alpha 2 chain)
- COL18A1 (collagen type XVIII alpha 1 chain)
- COL4A6 (collagen type IV alpha 6 chain)
- COL5A1 (collagen type V alpha 1 chain)
- COPZ1 (coat protein complex I subunit zeta 1)
- CREBL2 (cAMP responsive element binding protein like 2)
- CYTH1 (cytohesin 1)
- DCAF6 (DDB1 and CUL4 associated factor 6)
- DCAKD (dephospho-CoA kinase domain containing)
- DEGS1 (delta 4-desaturase, sphingolipid 1)
- DUSP3 (dual specificity phosphatase 3)
- EED (embryonic ectoderm development)
- EGFR (epidermal growth factor receptor)
- EIF4EBP1 (eukaryotic translation initiation factor 4E binding protein 1)
- ELMO1 (engulfment and cell motility 1)
- EPHB1 (EPH receptor B1)
- ERG (ETS transcription factor ERG)
- ERI2 (ERI1 exoribonuclease family member 2)
- FGFR2 (fibroblast growth factor receptor 2)
- FOLH1 (folate hydrolase 1)
- FRAT1 (FRAT regulator of Wnt signaling pathway 1)
- FRAT2 (FRAT regulator of Wnt signaling pathway 2)
- FUT2 (fucosyltransferase 2 (H blood group))
- FXYD3 (FXYD domain containing ion transport regulator 3)
- GABBR1 (gamma-aminobutyric acid type B receptor subunit 1)
- GABRG2 (gamma-aminobutyric acid type A receptor subunit gamma2)
- GABRP (gamma-aminobutyric acid type A receptor subunit pi)
- GFI1B (growth factor independent 1B transcriptional repressor)
- GK (glycerol kinase)
- GLRX (glutaredoxin)
- GMIP (GEM interacting protein)
- GPM6A (glycoprotein M6A)
- GPX7 (glutathione peroxidase 7)
- GUCY1A2 (guanylate cyclase 1 soluble subunit alpha 2)
- H2AC6 (H2A clustered histone 6)
- HGF (hepatocyte growth factor)
- KIF14 (kinesin family member 14)
- L1CAM (L1 cell adhesion molecule)
- L1TD1 (LINE1 type transposase domain containing 1)
- LAMP5 (lysosome associated membrane protein 5)
- LRRC41 (leucine rich repeat containing 41)
- LSR (lipolysis stimulated lipoprotein receptor)
- NENF (neudesin neurotrophic factor)
- NR2E3 (nuclear receptor subfamily 2 group E member 3)
- OXCT1 (3-oxoacid CoA-transferase 1)
- PAF1 (PAF1 component of Paf1/RNA polymerase II complex)
- PAFAH1B3 (platelet activating factor acetylhydrolase 1b catalytic subunit 3)
- POP4 (POP4 ribonuclease P/MRP subunit)
- PTK2 (protein tyrosine kinase 2)
- PTPRC (protein tyrosine phosphatase receptor type C)
- PVR (PVR cell adhesion molecule)
- RTL10 (retrotransposon Gag like 10)
- SACK1E (scaffolding CK1 anchoring protein E)
- SATB1 (SATB homeobox 1)
- SIGLEC8 (sialic acid binding Ig like lectin 8)
- SLC19A4P (solute carrier family 19 member 4, pseudogene)
- SLC37A4 (solute carrier family 37 member 4)
- STAT5B (signal transducer and activator of transcription 5B)
- TENT4A (terminal nucleotidyltransferase 4A)
- TGFBR2 (transforming growth factor beta receptor 2)
- TIMM17B (translocase of inner mitochondrial membrane 17B)
- TMCC1 (transmembrane and coiled-coil domain family 1)
- TRAM2 (translocation associated membrane protein 2)
- ZMYM6 (zinc finger MYM-type containing 6)
- ZNF10 (zinc finger protein 10)
- ZNF862 (zinc finger protein 862)
- ZSCAN18 (zinc finger and SCAN domain containing 18)
- ZSCAN2 (zinc finger and SCAN domain containing 2)
- ZWILCH (zwilch kinetochore protein)
